LJP005 HT29 24H-NVP-AEW541-1.11
Homo sapiens, Enrichr library LINCS L1000 Chem Pert

Set type: genes differentially expressed after treatment with a drug or compound
Resource: https://clue.io/

Up-regulated or higher (130):
ABCG1, AMOTL2, ANKRD10, ANKRD36B, ANXA3, ANXA4, ANXA5, AOX1, ARL6IP5, ARMCX1, ASAH1, ASPH, ASS1, ATP9A, BACE2, BEX4, BNIP3L, BTG1, CCN2, CCNG2, CD55, CREBL2, CRYAB, CXCR4, DAB2,
DDX3Y, DEFB1, DNAJB2, DNAJB9, DYNLT3, EDN1, EFNA1, EIF4B, ERBB2, ERBB3, FAM114A1, FBN2, FHL1, FOXO4, GABARAPL1, GNAI1, GNB5, GOLPH3L, GSN, GULP1, HBP1, HLA-B, HLA-C, HLA-DPA1, HLA-DRA,
HLA-E, HLA-F, HLA-G, HOOK2, HSPB8, IDS, IFI6, IGBP1, IRS2, KDELR3, KLHL24, KLHL9, LBH, LGALS8, MAFF, MAOA, MFAP5, MGLL, MGP, MLPH, MTMR11, MTSS1, MVP, MXI1, MYLK,
N4BP2L1, NNMT, NOP53, NPIPB3, NUPR1, ORAI3, PAPSS2, PAWR, PCK1, PDLIM5, PDZK1IP1, PIEZO2, PLAGL1, PLCB4, PLSCR4, PNRC1, PROM1, PRUNE2, PSMB8, PTGIS, RAB17, RAB40B, RAB4A, RAP1GAP, RHOQ,
RPS11, SAT1, SCAMP1, SEL1L3, SLC12A2, SLC1A1, SLC26A2, SLC44A4, SORBS1, SOX4, TCN1, TIMP1, TMC5, TNFSF10, TNNC1, TPM1, TPM2, TRIB1, TSPAN12, TSPAN13, TUBA1A, TWIST1, TXNIP, UBL3, VAT1,
VDAC1, VEGFA, WIF1, WIPI1, YPEL5

Down-regulated or lower (83):
ODC1, NDC1, GRWD1, RFC5, ACAT2, OIP5, CHEK2, RAB31, SNRNP25, HMGB2, NR3C1, ARHGDIB, KIF4A, DTL, MAL, MAD2L1, CCNE2, CCNA2, POLD2, CCNF, CCNB2, CDC123, APOA2, RRP15, CDC20,
GINS2, H2AX, NDC80, NDUFAF4, DCLRE1C, DLGAP5, GATA3, CENPN, CENPU, CDKN3, PAICS, ZWINT, UBE2C, HLA-DQB1, SRM, SUV39H1, DONSON, CDC42, ALG8, SRP72, DBF4, RFC3, ATF5, FOXM1, NCAPG,
YKT6, HSPA14, MCM10, AURKA, UBE2S, PRC1, RRM2, CDC7, MAPK13, PLK1, NEK2, MYBL1, PARP2, MIS18A, XIST, SNRPD1, CDCA3, CEP55, FOSL1, CDK1, DHRS2, BUB1, TMPO, BIRC5, TNC,
KRT13, AHSG, POLE2, CDC6, PBK, MMP9, SHCBP1, NIBAN1
